Organism: Homo sapiens
Source: Harmonizome dataset CMAP Signatures of Differentially Expressed Genes for Small Molecules
Set type: small molecule perturbation
Association: gene-small molecule associations by differential expression of gene following small molecule perturbation
Measurement: gene expression by microarray

Increased expression (98):
ADAM22 ADAM23 ALOX5 AQP3 ARTN ARVCF BEND5 BMP5 BTBD18 C8orf44 CA5B CACFD1 CACNA1G CASP8 CBARP CCDC186 CEACAM1 CELF2 CHRNA9 CR1 CRAT CRY2 DAPK1 DGCR6L DOCK6
EPHA5 FAS FBXO31 FCER1G FRMD1 GDPD3 GFI1 GPLD1 GPR135 HFE HNF1B IFFO1 IFT70A KRT4 LIMD1 LINC00115 LOC157562 LOXL3 LTB4R LY6G6C MAPK11 MAPK8IP1 MMP14 MTRF1L MYL4
NCAM1 NCF4 NEU3 NFX1 NPR1 NR1H4 NRF1 NSD3 OR2B6 OSBPL10 PATZ1 PITPNM1 PITX2 PLCD1 PLN PLXND1 PPARD PRKACG PRPH2 PTGDS PTPRB PTPRF QPCT QTGAL RAB6A
RABGAP1 RBFOX2 RIC3 RRP12 S100A12 SCAF4 SGSM3 SLC2A1 SOCS3 SPATA2L SPP1 STAT2 TFCP2L1 TFPI TMC6 TNFSF4 TTLL4 UCP1 VHL XRCC6 ZHX3 ZNF224 ZNF334

Decreased expression (95):
RNPEPL1 CASP5 FARP2 WNT1 PCOTH BATF3 PRSS53 MXD3 H3C2 GTF2I MYL9 LINS1 LRRK1 NIPAL2 DCAF13 MBL1P RAPGEFL1 STAG3 ZNF528 MN1 ZNF747 ARHGAP22 STEAP4 ARPIN H1-4
CPNE7 ALOX12 NBEAL2 OBSCN CHI3L2 CCT6B RABGGTA ELOA2 ZNF428 TAGLN3 EXOC6B CRMP1 FRS3 GIT1 SSTR4 IRF2BP1 HINFP PACS1 TNRC6B POMT2 MNMIP1 ALOX15B DDX6 NOCT NUDT6
FGF23 ITGAL REM1 LY6D HROB DDN SLC6A9 TNFSF15 IFNA14 IL12RB1 CABYR PIP IREB2 MMP10 GRAMD1C CCNJL LRRC61 ZCWPW1 PPP1R9A SH3GLB2 DNAJB5 TRPM4 SLC2A6 KLHL28 RIN1
CRYBA2 TANC2 ARHGEF1 GUCY1B2 CORO1A CPAP RAB17 EDN1 AGO4 ANKRD36 SAYSD1 HSPA1L CIDEB CDON FAAP24 IFIT3 NR1D2 EPN1 TFAP4 IL17RB

Gene list: nafcillin-3983
